# GPR4 knockdown 96h HCC515

Organism: Homo sapiens
Source: Enrichr library L1000 Kinase and GPCR Perturbations
Set type: genes differentially expressed after knockdown, knockout, mutation or overexpression of the named gene
Resource: https://clue.io/

Up-regulated or higher (300):
AAMP, ABCB11, ABCC3, ACRV1, ACSL1, ACTB, ACTG1, ADAM20, ADRB2, AFF3, AKAP17A, AKAP3, ALX3, AMHR2, AMN, ANGPTL8, ANKMY1, AP2B1, ARHGEF17, ASXL1, ATP6V1H, B3GALT1, B3GALT4, B9D1, BBS1,
BDKRB2, BICDL1, BIN3-IT1, BIRC3, BLCAP, BMP10, C14ORF56, C3orf18, C8ORF60, CACFD1, CACNA1G, CALM2, CAMKK2, CASP2, CCDC7, CCDC9, CCIN, CDCA4, CDHR5, CDK10, CDKL5, CDX2, CEP72, CHRNA10, CIRSR,
CLCN5, CLDN4, CMKLR2, CNNM3, COL6A2, CPT1A, CRHR1, CRIP1, CRLF3, CRYAB, CTAGE1, CTDNEP1, CTNS, CXCR1, CYP19A1, CYP2A7P1, CYP2B7P, CYP2C8, CYP3A43, DAPK2, DHX58, DIDO1, DLX6, DNAH2, DNAI4,
DOK1, DPY19L4, DUX4L8, EEF1A1, EIF5B, ELP3, EXOSC2, FAM182B, FBXL8, FDPS, FGF22, FKSG49, FLT3LG, FOXM1, GAD2, GIMAP6, GIP, GNA15, GPKOW, GPR88, GRAMD2B, H4C2, HMGB3P1, HNRNPA2B1, HOOK2,
HOXD12, HPCAL4, HRH2, HS3ST1, HTR5A, HUWE1, IFNA21, IFNA7, IFT122, IL23A, IQCK, KAT5, KCNAB3, KCNE2, KCNIP2, KLHL35, KRT19P2, KRT33A, KRT38, KRT85, LAIR1, LAIR2, LCMT2, LDAF1, LOC100506571,
LOC339290, LRIT1, LRRC23, LSG1, LYZL6, MAGEA10, MALT1, MAPK4, MATR3, MECOM, MED16, MED25, MIA, MICB, MKRN2, MRPL20, MRPL28, MSL3, MTERF1, MX2, MZT2A, NAA80, NCOA3, NEK11, NME5,
NOD1, NOL12, NOTCH3, NR1H3, NRF1, NUDT1, OAT, OR7E24, PABPC1, PARP3, PASK, PAX4, PCDHA2, PCNX1, PCNX4, PCTP, PDIA2, PHF7, PHF8, PITPNM3, PLCG1, PNLIP, PNLIPRP1, PNPLA2, PODNL1,
POLG, POLM, POLR1B, POT1, PPIP5K1, PPP2R2D, PPP3R1, PRF1, PRKCH, PSG4, PSMD9, PTK6, PURA, PUS3, RAB27A, RACK1, RAD9A, RBM15, RBM22, RBM3, RBM5, RBMY2FP, RC3H2, RCC1L, REST,
RGS14, RGS9, RIC8B, RIOK2, RIT1, RNASEH2A, RPA1, RPL10L, RPL15, RPL19, RPL21, RPL23A, RPL3, RPL30, RPL35A, RPL37, RPL41, RPL7A, RPLP1, RPS12, RPS13, RPS18, RPS24, RPS3A, RPS4X,
RPS6, RRAS2, RWDD2A, S1PR2, SBNO1, SCTR, SCYL3, SEMA4F, SFXN3, SH2D3C, SHCBP1L, SHMT1, SKP2, SLC16A7, SLC17A7, SLC1A5, SLC49A3, SLC5A7, SLCO1A2, SORBS3, SPATA6, SPRR2B, SPTBN5, STAG3L1, STMN3,
STXBP1, SUGP1, SUZ12P1, TAF6, TAF9B, TAS2R4, TBCC, TCF20, THEM6, THYN1, TMEM134, TMEM186, TMEM59L, TNFRSF14, TNK1, TPT1P8, TRGV5, TRIM28, TRIP13, TRMO, TRMT1, TRMT1L, TTLL5, TTYH1, TUBGCP2,
TULP2, UBA52, UBC, ULBP1, ULK4, UPF3A, URI1, UST, VCX2, WDR5B, WHR1, XPA, YWHAB, ZBTB48, ZC3H11A, ZFP64, ZIC4, ZKSCAN5, ZNF197, ZNF335, ZNF471, ZNF506, ZNF507, ZNF688, ZNF778

Down-regulated or lower (300):
ABCA11P ACIN1 ACVR1B ADARB2 ADI1 ADIPOR1 ALDH5A1 AMPD1 AOAH ARHGEF10L ASCL3 ATP2B3 ATP6V0E1 ATPAF2 ATXN8OS AZGP1 BACH1 BCL2L11 BFSP1 BMP3 BMP8A BTC C13ORF41 C3orf36 CAMSAP2
CARD9 CAST CCDC82 CD58 CDK13 CEACAM21 CENPI CEP57 CHML CHRM3 CHRNA9 CIITA CISD1 CLASP2 CLCN6 CNNM2 COX6C CROCCP3 CRYBA4 CSDE1 CST2 CWH43 CXCR6 DENND2A DFFB
DHX34 DISC1 DKKL1 DLG2 DLG3 DPF3 DTWD1 DUSP13B DYNC1LI2 E2F4 ECE2 EIF2D EMC3 ENTR1 ERCC6L ETV1 EXPH5 F2RL2 FAM120C FAM3A FAM8A1 FBLN1 FBXO21 FBXO40 FBXW10B
FKBP15 FOXN1 GAL3ST4 GBP2 GDF15 GIPR GJD2 GLG1 GLMN GLRA2 GML GNAS GNL3LP1 GP6 GP9 GPR25 GPR3 GPRASP3 GRIN1 GZMH H3C1 HAND2 HBEGF HEATR6 HIF1A
HIF1AN HLA-DPB1 HMGCS2 HS2ST1 HTR1A HTR2A IDH1 IGHA1 IGHG1 IL17RA IL37 INSM1 IRF2 IRGC ITIH4 JMJD6 KCNN2 KCNQ1DN KCNQ4 KDM5B KIAA0408 KIF17 KIF21B KIFAP3 KLK15
KLRD1 KPLCE KRT23 KRT9 KYNU LBX1 LDB3 LFNG LINC01565 LMBR1L LMX1B LOC100131298 LOC145678 LOC441601 LOC79015 LRRC41 LTC4S MAP3K5 MAP6D1 MARK3 MAST1 MED8 MEF2D MEST MMP25
MMP3 MPP2 MTMR4 MTMR8 MTNR1B MTUS2 MYCNOS MYH15 MYH6 MYL5 MYLK3 NDOR1 NDUFAF7 NECTIN1 NECTIN3 NEK3 NEUROD4 NGFR NHERF1 NIT1 NKG7 NME8 NOP2 NPY6RP NRTN
NT5E NUP160 OR10C1 OR2B6 OTOF OTUD7B PAFAH1B1 PAIP1 PAK4 PCDHA5 PCDHB11 PCDHB6 PCDHGA10 PGK1 PHF2 PHF3 PHKG1 PHLDA2 PIGN PIK3C3 PITX3 PKNOX1 PLEKHM1 POU2F2 PPP1R12B
PPP1R37 PPP2R5A PPP4R2 PRDM13 PRRG2 PSMD2 PTGS1 PTPRE PUS7L RAB3GAP2 RAPGEF2 RASGRF1 RAX RBFA RBMS1 RBP3 RECQL5 REEP2 RFC1 RHOT1 RIF1 RMDN3 RNF186 RORC RRP12
RSBN1 RTEL1 SACM1L SAMD4B SAT1 SCAND2P SCAPER SCARB2 SCG2 SEC14L2 SEC63 SEMA4A SEMA4G SEMA7A SEMG1 SEPTIN4 SGCB SH3TC2 SHANK1 SIRPB1 SIRT4 SLC14A2 SLC16A1 SLC25A42 SLC2A1
SLC38A1 SLC67A1-AS SLC8A1 SMAD4 SNAI2 SNAPC2 SNPH SNX5 SOCS3 SPMAP2 SRSF10 ST14 STARD8 STRAP TADA3 TBC1D29P TBKBP1 TBX21 TCFL5 TCP10L3 TENT4A THSD7A TMEM151B TMEM267 TNFRSF21
TOPBP1 TOR1AIP1 TPR TPSD1 TRIL TRMT61B TRPC4 TRPM6 UBA5 UBE2J1 UCP3 UFC1 UNC119 VGF WNT8B YIPF4 ZBTB7B ZFP36L2 ZMYM3 ZMYM6 ZNF205-AS1 ZNF236 ZNF248 ZNF771 ZPR1P1
